# TFAP2D

Organism: Homo sapiens
Source: Harmonizome dataset CM4AI KOLF21J CRISPRi Gene Perturbation Atlas
Set type: gene perturbation
Association: gene-gene perturbation associations by differential expression of gene A following perturbation of gene B
Measurement: gene expression by RNA-seq

transcription factor AP-2 delta (activating enhancer binding protein 2 delta).  (NCBI Entrez Gene Database, 83741)

Increased expression (265):
HEMGN KRTAP13-4 LRRC10B FMO1 C1orf146 APOBEC3H PTGER2 CXCL1 ANKS4B CPLX1 HAL CETP TREH POTEF CROCC2 CD160 PANO1 ALPG C1orf202 CFI ERFE TCF3 MUC20 TPPP CRYZL2P-SEC16B
PLAAT4 CFAP157 KCNJ9 GJB2 GJB4 SLC15A5 GALR2 VCX PGBDF PCDHB4 PDYN CASP4 CD163 TMEM176A BSND SLC26A4 APOA2 FAM216B GFAP UBA7 G6PC1 C19orf67 MGARP DLL4 LCN12
BSX S100A2 THRSP BIRC3 SPEM1 RFPL2 PBOV1 SSTR5 CEP295NL MUC22 DRGX USP26 SPATA31G1 CLDN16 MYH1 MGAT4D RD3 FMO3 IQCF3 PAPOLB PROZ SMTNL1 MAGIX GBP7 SELE
CIROZ TEKTL1 ZC3H11C EPCIP MAP3K4-AS1 CIMIP3 H2BW2 PLPP4 H1-6 SEPTIN14 LEKR1 OSTN NHLRC4 SLC22A25 FCER2 MAL KLHL30 CD300LG FPR1 TMPRSS11F NKAPL HTR6 TFEC SH3TC1 LRRN4CL
HNF1A PRG4 GPR83 FRK PGA3 CCR4 PIWIL3 RASAL3 PCBP1 CEMP1 CLRN1 C20orf144 KIF4B HLA-DQA1 FGR AGO1 RBM24 HTR1B ALOX5AP MC5R PDCD1LG2 DAW1 FAM25G NUTM2B PGR
CYTH4 GCGR HOPX FCN1 MAP3K19 HHATL GOLGA6C GOLGA6D NPBWR1 PSKH2 FAM209A PCDHGA4 SHISA8 ZNF132 CLEC18C MAGEA2B ENDOU CHI3L2 FATE1 PPP1R14C ADGRF1 ERVV-2 NMUR1 GPRC6A CLEC18B
LOXL4 C22orf31 CXorf58 SFTA2 OR5A1 SIGLECL1 TMEM255A SLC17A6 GJC2 GAD2 IL18R1 PRDM8 LY6G6C ADCYAP1 KCNA7 PHOX2A USP17L2 ERVV-1 OR14A16 DMRTC1 KCNA5 MSLN PTPN7 LYZL2 NKPD1
MMP13 MMP10 ALYREF MFNG CFAP46 MRS2 CCDC163 NPIPB9 SOX10 IGDCC4 NPRL2 TMCC1 VHL WRAP73 LANCL2 AIP LUC7L SERBP1 CCDC9 IQCC TEPSIN RPL21 SOCS2 DNAJC18 CAMSAP2
VCPKMT OBI1 POGLUT3 FAM9B SIRT3 ECM2 POU3F4 UCP1 RPL23A MRAP2 C8orf74 MAN2A2 SSBP2 UNC5C VGLL4 NAMPT DEDD2 VPS50 CLASP1 EGLN1 LAMTOR3 PIN4 SMAD6 SMCO4 RTN2
CMIP SNRPF EIF5A KIAA1549L PARP6 ZNF699 NIPSNAP2 AP5S1 ZFP92 COLGALT2 ZNF326 UTP14A CRELD1 CHSY1 DDX18 HIBADH PPP2R5A UROS SF3A1 SEPTIN2 ATP5F1A MRTO4 TMEM238 PON3 PPP4C
NLGN4X UMPS FBXO42 COBL PSMD3 MRM3 STOM RAB13 ORC6 SPATA17 SOCS5 TDRP NAA40 LIPA ITFG2

Decreased expression (129):
MOGAT3, ZNF527, ADH4, CASQ1, PRAM1, STAR, TMEM233, TMEM82, CPB1, PCDHGA11, HYPK, NRGN, WNT5A, PADI1, KY, HRH3, RGL4, LIPT2-AS1, EGFLAM, TNFRSF18, AKR7L, ZNF492, SERPINA10, CXCL14, UNC13C,
ACTL8, SLC16A8, ODAD1, ODAD4, VWA3A, MUC19, COL17A1, GDPD3, SCGN, H3-7, DHH, TMEM255B, ETV3L, MZB1, ETNPPL, DHFR2, PRSS35, COG7, CDH4, NEGR1, DNAJB2, RAB39B, KIF13A, TIRAP, REV3L,
KIFAP3, GOLGA8A, GRM1, PIK3R1, PPM1D, TOPORS, H2AC7, UBXN7, GPER1, NCOA7, RPH3A, TUB, PRAG1, SLC16A2, ERBIN, MPV17L, HIGD1A, IDS, AURKB, TRPT1, ELP3, MCF2L, CD55, LHFPL5, PCED1A,
ZNF583, ARSD, GRAMD4, WDR5, GYS1, MANBA, MAPK1, LYN, AKIP1, WDR93, ADGRD2, BDKRB2, CLHC1, CNNM1, CFAP43, OXSM, COL6A6, ZNF396, PEX19, EDNRB, FLI1, METTL16, HTRA3, ZNF211, OPA3,
GSTM3, RSPO2, FCGRT, TRMT11, MTREX, YJEFN3, PPIL1, PITPNB, RYR3, TRPC6, ST14, FAM162A, IQANK1, ZNF440, FNDC10, ROBO1, RINL, FARSA, ENPP4, HSPA1B, SYNJ2BP, RNASEH2A, SLC10A7, GAB1, AHR,
GPI, SLC16A13, IRF9, USP9X
